Organism: Homo sapiens
Source: Enrichr library LINCS L1000 Chem Pert
Set type: genes differentially expressed after treatment with a drug or compound
Resource: https://clue.io/

Up-regulated or higher (41):
- ADAM2 (ADAM metallopeptidase domain 2)
- ADAM20 (ADAM metallopeptidase domain 20)
- ADAMTS2 (ADAM metallopeptidase with thrombospondin type 1 motif 2)
- ADGRB1 (adhesion G protein-coupled receptor B1)
- ALX3 (ALX homeobox 3)
- ARHGAP25 (Rho GTPase activating protein 25)
- ARID1A (AT-rich interaction domain 1A)
- ASIC2 (acid sensing ion channel subunit 2)
- ATXN1 (ataxin 1)
- BAHD1 (bromo adjacent homology domain containing 1)
- BHLHE40 (basic helix-loop-helix family member e40)
- BMP7 (bone morphogenetic protein 7)
- C14orf93 (chromosome 14 open reading frame 93)
- CA4 (carbonic anhydrase 4)
- CACNA1I (calcium voltage-gated channel subunit alpha1 I)
- CAP2 (cyclase associated actin cytoskeleton regulatory protein 2)
- CASKIN2 (CASK interacting protein 2)
- CCL18 (C-C motif chemokine ligand 18)
- CCL5 (C-C motif chemokine ligand 5)
- CGREF1 (cell growth regulator with EF-hand domain 1)
- CHRNG (cholinergic receptor nicotinic gamma subunit)
- CLDN7 (claudin 7)
- CRYGC (crystallin gamma C)
- CYP2A7 (cytochrome P450 family 2 subfamily A member 7)
- DBH (dopamine beta-hydroxylase)
- DENR (density regulated re-initiation and release factor)
- DYNLL1 (dynein light chain LC8-type 1)
- EHD2 (EH domain containing 2)
- EHMT1 (euchromatic histone lysine methyltransferase 1)
- EI24 (EI24 autophagy associated transmembrane protein)
- GFPT2 (glutamine--fructose-6-phosphate transaminase 2)
- H4C4 (H4 clustered histone 4)
- HDAC6 (histone deacetylase 6)
- HEMK1 (HemK methyltransferase 1, mitochondrial release factors N(5)-glutamine)
- INPP4B (inositol polyphosphate-4-phosphatase type II B)
- ITFG2 (integrin alpha FG-GAP repeat containing 2)
- NOS3 (nitric oxide synthase 3)
- OXA1L (OXA1L mitochondrial inner membrane insertase)
- PPIL2 (peptidylprolyl isomerase like 2)
- RETREG2 (reticulophagy regulator family member 2)
- SOX4 (SRY-box transcription factor 4)

Down-regulated or lower (44):
- COPZ1 (coat protein complex I subunit zeta 1)
- FERMT2 (FERM domain containing kindlin 2)
- CDC16 (cell division cycle 16)
- COX7A2 (cytochrome c oxidase subunit 7A2)
- MOG (myelin oligodendrocyte glycoprotein)
- AKT3 (AKT serine/threonine kinase 3)
- MSX1 (msh homeobox 1)
- FASTKD1 (FASTK mitochondrial RNA regulator 1)
- ARID1A (AT-rich interaction domain 1A)
- CNPY3 (canopy FGF signaling regulator 3)
- ATP6V0E1 (ATPase H+ transporting V0 subunit e1)
- CXCR4 (C-X-C motif chemokine receptor 4)
- COPS7B (COP9 signalosome subunit 7B)
- AKAP13 (A-kinase anchoring protein 13)
- GSN (gelsolin)
- DICER1 (dicer 1, ribonuclease III)
- ID4 (inhibitor of DNA binding 4)
- ADA (adenosine deaminase)
- COPS8 (COP9 signalosome subunit 8)
- ZXDC (ZXD family zinc finger C)
- CHAC1 (ChaC glutathione specific gamma-glutamylcyclotransferase 1)
- HES1 (hes family bHLH transcription factor 1)
- PDK3 (pyruvate dehydrogenase kinase 3)
- HTR3A (5-hydroxytryptamine receptor 3A)
- NRP2 (neuropilin 2)
- HSPH1 (heat shock protein family H (Hsp110) member 1)
- KAZALD1 (Kazal type serine peptidase inhibitor domain 1)
- KATNA1 (katanin catalytic subunit A1)
- SNX11 (sorting nexin 11)
- KCNK5 (potassium two pore domain channel subfamily K member 5)
- INO80B (INO80 complex subunit B)
- IGHM (immunoglobulin heavy constant mu)
- NPTN (neuroplastin)
- IFT74 (intraflagellar transport 74)
- ARID4B (AT-rich interaction domain 4B)
- MPP3 (MAGUK p55 scaffold protein 3)
- NR4A3 (nuclear receptor subfamily 4 group A member 3)
- DHX38 (DEAH-box helicase 38)
- TAOK2 (TAO kinase 2)
- MDN1 (midasin AAA ATPase 1)
- ACSBG1 (acyl-CoA synthetase bubblegum family member 1)
- IGF1R (insulin like growth factor 1 receptor)
- INTS9 (integrator complex subunit 9)
- PREPL (prolyl endopeptidase like)

Set: CPC005 A549 6H-phenamil-10.0
